Gene list: CRCGN013_HEPG2_24H:F05
Species: Homo sapiens
Database: Harmonizome dataset Carcinogenome Chemical Perturbation Carcinogenicity Signatures
Description: ethyl alcohol 2.65 um perturbation at 24 h in HEPG2 (Carcinogenome)
Set type: small molecule perturbation
Association: gene-small molecule perturbation associations by differential expression of gene following small molecule perturbation
Measurement: gene expression by L1000 assay

Increased expression (24):
DYRK3, ATP11B, HLA-DMA, C2CD2, PPARG, SSBP2, TIAM1, NUDT9, ABCC5, HSPA1A, MAP3K4, CHMP6, MCUR1, ZNF318, TESK1, CYCS, HLA-DRA, LYN, DIPK1A, CHAC1, CEBPZ, IQGAP1, ALG3, COPS7A

Decreased expression (28):
- LDHD (lactate dehydrogenase D)
- GNAS (GNAS complex locus)
- ITGAE (integrin subunit alpha E)
- CCNB2 (cyclin B2)
- PCNA (proliferating cell nuclear antigen)
- PCK2 (phosphoenolpyruvate carboxykinase 2, mitochondrial)
- FBXL12 (F-box and leucine rich repeat protein 12)
- KDM3A (lysine demethylase 3A)
- PPP2R5E (protein phosphatase 2 regulatory subunit B'epsilon)
- CRK (CRK proto-oncogene, adaptor protein)
- HMG20B (high mobility group 20B)
- TLR4 (toll like receptor 4)
- EGF (epidermal growth factor)
- LSM5 (LSM5 homolog, U6 small nuclear RNA and mRNA degradation associated)
- PPP2R3C (protein phosphatase 2 regulatory subunit B''gamma)
- REEP5 (receptor accessory protein 5)
- CHIC2 (cysteine rich hydrophobic domain 2)
- CASP7 (caspase 7)
- MARCHF5 (membrane associated ring-CH-type finger 5)
- RBBP8 (RB binding protein 8, endonuclease)
- RRP12 (ribosomal RNA processing 12 homolog)
- DNAJC12 (DnaJ heat shock protein family (Hsp40) member C12)
- PYCR1 (pyrroline-5-carboxylate reductase 1)
- LGSN (lengsin, lens protein with glutamine synthetase domain)
- YBX1 (Y-box binding protein 1)
- PSME1 (proteasome activator subunit 1)
- HEATR1 (HEAT repeat containing 1)
- CYP4F3 (cytochrome P450 family 4 subfamily F member 3)
